Gene list: Fubp1 Bcr-Abl1 Cml Neoplasm GSE124304 1
Species: Mus musculus
Database: Enrichr library RNAseq Automatic GEO Signatures Mouse
Study: GSE124304
Set type: genes differentially expressed between conditions of a GEO RNA-seq study

Up-regulated or higher (250):
Abhd5, Acot2, Acsl6, Actr1b, Aggf1, Ago1, Ago2, Alg14, Ammecr1, Apmap, Arhgap19, Arhgef25, Arl15, Asnsd1, Atp6v1e1, Atp7b, Bahd1, Bcap29, Bclaf1, Bltp3a, Bod1l, Brap, Btf3l4, Cab39l, Casp6,
Cavin1, Ccdc74a, Cd80, Cd82, Cdc16, Cdc42ep4, Cdc42se1, Cecr2, Ces2g, Chrac1, Chrm4, Chst14, Ciao1, Cisd1, Coq3, Cox15, Coxfa4, Coxfa4l2, Crem, Crnkl1, Cryz, Csnk2a1, Cwc22, Daam1, Dcaf1,
Dclre1a, Dcp1a, Ddx4, Dkkl1, Dna2, Dnajc24, Dnajc6, Eci2, Eea1, Eef2k, Ehhadh, Eif3m, Eloc, Elp3, Enc1, Eogt, Epor, Eps15, Eral1, Ermap, Etv5, Extl3, Eya4, Fam117b, Fam151b,
Fam234a, Fancl, Fas, Ferry3, Fgfbp3, Frat1, Fzd7, Gask1b, Gbp8, Gfi1b, Gm2223, Gm8203, H2az1, Hebp1, Hif3a, Hmces, Hmgn1, Homer2, Hopx, Iba57, Ing5, Insig2, Ints9, Itpripl1, Jtb,
Kdm2b, Klf1, Klf5, Klhdc10, Klhl23, Lamtor3, Liph, Lmo2, Lpcat3, Lpin1, Mcm2, Med24, Med8, Mettl2, Mettl21a, Mllt3, Mospd1, Mrps14, Mrps24, Mta2, Mtr, Mtrr, Ndufaf1, Necab1, Nek2,
Net1, Nkrf, Nom1, Nrip1, Nsf, Nudt5, Nudt9, Nup155, Nxpe2, Nxpe4, Ormdl3, Osgepl1, Oxtr, P4ha2, Pabir2, Pabpc4, Pacsin2, Paqr9, Peak1, Pgpep1, Pgrmc2, Phaf1, Pip4k2c, Pja2, Pkp2,
Plekhj1, Pole3, Polr2a, Polr3k, Pomk, Ppat, Ppm1l, Ppp1ca, Ppp1cb, Ppp1r12a, Prcp, Prdx3, Prkar2a, Prkd1, Prps1l3, Prrc2c, Prrg4, Psip1, Psmc5, Psmf1, Ptpn13, Ptrh2, Pxmp2, Rab24, Rab7,
Rad1, Rcbtb1, Rell1, Rffl, Rnf11, Rnf167, Rplp0, Rprd1b, Rwdd4a, Sar1a, Sav1, Scfd2, Scrn3, Secisbp2, Selenoh, Septin2, Serinc5, Serpinb6a, Setd6, Sfxn1, Slc25a17, Slc35a4, Slc37a3, Slc38a9, Slc39a3,
Slc40a1, Slc41a3, Slc43a1, Slc71a2, Slc9a6, Smim8, Sphk1, Sphk2, Spry4, Srp9, Supt4a, Surf6, Tab2, Taf2, Tasp1, Tbc1d8, Tbccd1, Tbcel, Tfam, Thap12, Tmem127, Tmem18, Tmem186, Tmem208, Tmem41a,
Tmem87a, Tnpo2, Top2b, Tor1b, Trmt11, Tsnax, Ttc4, Tusc2, Tut1, Txnl4b, Uap1, Usf3, Usp33, Usp49, Vrk1, Vsig10, Wdhd1, Wdr3, Zbtb46, Zdhhc6, Zfp239, Zfp410, Zfp639, Zfp667, Zfp800

Down-regulated or lower (250):
Mex3b Acacb Nedd4l Naga Nol3 Pfkp Arhgdib Mfng Pde5a Lpcat4 Reck Ints6l Tmem65 Lifr B4galnt4 Micu1 Mycbp2 Capn2 Adgra3 Tspan3 Smtn Zfp629 Baz2a Ric1 Thap3
Dcbld2 Ywhaz Mapkapk2 Ikzf4 Tmod1 Rbms1 Sh3rf1 D430019H16Rik Pik3cd Ccdc91 Dnah8 Tbxas1 C920009B18Rik Nid2 Ankrd40 Itgb7 Galk2 Hif1a Apol11b Glipr2 Pla2g4a Marveld1 Flna Rufy3 Nlgn2
Fhl1 Tnrc6c Syt11 Wdr1 Tspoap1 Ppfibp1 Spred3 Khnyn Lyn Stc2 Abcg1 Eif5a2 Trp53i13 Cyb5b Galk1 5031439G07Rik Plekhn1 Cry1 Abhd8 Grap2 P2ry14 Nrgn Dgkd Cbx4 Fam219a
Nacc1 Ache Pls3 Slc36a4 Galnt10 Asap2 Arhgap10 Arrb2 Nfkbid Ttyh3 Cdkn2d Map1a Micall1 Tmem86a Nfkbie Myo5a Perm1 Tuba1a Rtl8b Faah Slc2a1 Gsr Tagln2 Akap13 Treml2
Cdc14a Tcea2 Pik3c2a Gpr137b Tspyl3 Gpi1 Epb41l2 Lrp6 Inf2 Arpc1b Mvk Zfp326 Map9 Ttc21b Cdc25b Chpf2 Ints7 Plscr3 Patl2 Rps6ka6 Tgm1 Treml6 Csrp2 Plec Cenpb
Pcnx1 Pimreg Pgk1 Fah Herpud1 Dhrs7 Morf4l1 Rcn3 Cpeb2 Ctla2a Mllt6 Idh1 Ift57 Acot7 Cnnm4 Itpk1 Nherf1 Pkm Slc7a11 Anxa5 Man2a2 Gm3636 Aspscr1 Cers5 Pygb
Nfic Elapor2 Plekhg2 Cdk14 Arid3b Numbl Galnt6 Cables2 Ubqln2 Actg1 Gorasp2 Trim62 Spef1 Pctp Mprip Ide Slc25a39 Ccng2 Sypl1 Apol11a Ttll7 Cacnb1 Rel Cpne5 Ripk3
Vps37c Kazn Svil Add3 Pde4dip Phldb1 Bach1 Elovl5 Ston2 Ski Neu1 Sipa1 Myh9 Tmed10 Mex3a Slc4a8 Msn Pir Trim16 Celf4 Socs3 Manf Rapgef4 Phf19 Mapk6
Cd9 Mapre2 Zfand3 Igsf8 Bmyc Nphp4 Myadm Ano6 Nupr1 Pgm2 Ndrg2 Rock2 Shisa8 Galnt7 Mocos Emc10 Tcp11l1 Slc7a6 Gm20661 Fig4 Osgin1 Rac2 Spata13 Gramd1a Abcb1b
Slc22a15 Prdx1 Celsr2 Ralb Slc23a2 Pwwp2b Ufsp1 Zdhhc2 Shd Map7d1 Elf2 Itga2b Zfand5 Pnpla8 Nacc2 Itsn1 Slain2 Ctdspl Gm20662 Wipi1 Hk2 Csnk1e Vash1 Vasp Dpp9
